Experiment: MYOD1 MUT MOUSE GSE6487 CREEDSID GENE 1179 DOWN
Species: Mus musculus (genes given as human orthologs)
Database: ChEA3 benchmark signatures
Content: genes that go down after a single transcription factor is knocked out, knocked down or overexpressed (GEO study)

Genes (264):
ACAT2 ACCS ACLY ACOT7 ACTA2 ACTB ACTC1 ACTG1 ACTG2 ADAMTSL2 AGPAT4 ALDOA ANKRD50 ANXA5 ANXA6 ARL6IP5 ASNS ATF4 ATP1B3 ATP5F1A ATP5MF ATP6V1G1 BGN BNIP3 BOK
BSG CCN4 CCND3 CCT7 CD82 CDC34 CDH15 CDKN1A CKB CNBP CNKSR3 CNN3 COL4A1 COL4A2 COL5A2 COPS9 COX5B CSNK2B CSRP1 CTNNB1 CTSZ CYSTM1 DBN1 DDB1 DDIT4
DHCR24 DHCR7 DLL1 DNAJC5 DSTN EEF1A1 EEF2 EFHD2 EHD4 EIF3F EIF3K EIF4EBP1 ELMOD2 ELOVL5 EMC3 ERO1A ETFB FAM107B FAM117A FAM162A FASN FBLN2 FBLN5 FCF1 FDFT1
FDPS FERMT2 FN1 FTH1 FYN GADD45B GAL3ST2 GAPDH GARS1 GLRX5 GNA11 GPC1 H19 HK1 HK2 HMGCS1 HMOX1 HSD17B7 HSPA8 HYCC1 IDI1 IGFBP7 INPP5A JPT1 KLHL22
LAMP1 LARS1 LDHA LGALS1 LITAF LMNB2 LRRC47 LSM14B LSS LXN MAGED1 MAP1LC3A MAP2K1 MAP7D1 MAPKAPK2 MARS1 MED28 MEGF10 MEMO1 MIDN MIF MRPS6 MSMO1 MSN MTCH1
MVD MYCL MYL12A MYL6 MYMK MYO18A MYOG NDUFA13 NDUFS3 NDUFV3 NSDHL NUDT3 OAZ1 OLFML2B P4HA1 P4HA2 P4HB PBXIP1 PCYT2 PEPD PEX19 PFKL PFN1 PGAM1 PHLDA3
PHLPP1 PIGQ PIP4K2A PKIA PKM PLPP1 PLS3 POLR2I POLR2L POLR2M POSTN PPIB PPP1R14B PREP PRKAR1A PRPF19 PRRC2B PRUNE2 PSAP PSMB4 PSMB7 PSMC2 PSMC3 PSMC5 PXN
RAB7A RACGAP1 RAP1GAP2 RGS16 RHOB RHOQ RNF217 RPA1 RPL27A RPL3 RPL37A RPL4 RPL41 RPL7 RPLP0 RPLP1 RPS10 RPS15 RPS17 RPS2 RPS28 RPS6KA2 RPS6KA4 RRM2 RRP1
S100A11 SARS1 SCARB2 SEPTIN9 SERF2 SERPINH1 SH3GLB1 SIL1 SLC2A6 SMARCD3 SMIM11 SORCS2 SPARC SPG21 SPTBN1 SQLE SQSTM1 SRP14 SRP68 STIP1 SUN1 SVBP SVIL SYT13 TACC2
TAGLN TDG TGFB3 TIMM17A TIMM23 TMCC3 TMEM115 TMSB10 TMSB4X TNIP1 TNNC1 TNNT2 TPI1 TPM1 TPM2 TPT1 TRAF3 TRAPPC2L TSLIG3A TSPAN33 TTC28 TUBA1B TUBA4A TUBB2A TUBB2B
TUBB6 UBC UBE2D1 UBE2G2 UBE2S VASP VCP WDR1 WFS1 YBX3 YWHAB ZBTB18 ZDHHC16 ZYX
